# AA-24-EN31_0.01uM

Organism: Homo sapiens
Source: Harmonizome dataset NIBR DRUG-seq U2OS MoA Box Gene Expression Profiles
Set type: drug perturbation
Association: gene-drug perturbation associations by differential expression of gene following drug perturbation
Measurement: gene expression by RNA-seq

Dose=0.01uM, (5R,8S)-N-[(3S)-1-(cyclopropylamino)-1,2-dioxohexan-3-yl]-7-[(2S)-2-[[(2S)-3,3-dimethyl-2-[[(2S)-1-propan-2-ylpiperidine-2-carbonyl]amino]butanoyl]amino]-3,3-dimethylbutanoyl]-10,10-dimethyl-7-azadispiro[3.0.45.14]decane-8-carboxamide (Novartis, 25258268)

Increased expression (4):
- JUND (JunD proto-oncogene, AP-1 transcription factor subunit)
- TFAP2A (transcription factor AP-2 alpha)
- HSPA1A (heat shock protein family A (Hsp70) member 1A)
- RACK1 (receptor for activated C kinase 1)

Decreased expression (1):
- SRD5A1 (steroid 5 alpha-reductase 1)

Link: https://pubchem.ncbi.nlm.nih.gov/compound/25258268
